Organism: Homo sapiens
Source: CM4AI KOLF21J CRISPRi Gene Perturbation Atlas, Harmonizome

Up-regulated genes (219):
ABCA1, ACOT4, ADA, ADAM21, ADGRE3, ADGRG3, ADH1B, ADRB3, AHNAK, ALB, AMER2, ANGPTL5, ANKRD65, APOA2, ASCL2, ASGR2, B4GALNT1, BASP1, BAZ1A, BTNL2, C3orf85, C4BPA, CA1, CA5A, CALCA,
CALML6, CBLIF, CCDC122, CD22, CD300LG, CD33, CDH17, CDKN1B, CELA2A, CELA3A, CFAP107, CFAP276, CHRNB1, CIROZ, CLCF1, CLEC1A, CLEC2B, CST1, CTXN2, CYB5R1, CYSLTR1, DBH, DEFB131B, DEPP1, DES,
DMTN, DPP3, DRGX, DYNC1LI1, DYRK1B, EIF1, EMP1, ENTREP1, EPX, EXOC3L4, F13A1, F7, FAM167A, FAM209A, FAM9B, FBXO47, FCGR2A, FGF3, FHL5, FIMP1, FOLR1, FOXC1, FPR2, FUT1, FXYD2,
FXYD4, GAS2L2, GBP3, GDNF, GJA5, GP1BB, GPR183, GRIN3A, GUCY2F, H4C12, H4C13, HAS1, HDAC7, HES2, HIC1, HLA-DRB5, HTR2A, IFI30, IRX4, ITGA8, ITGBL1, IZUMO3, KCNA1, KCNJ10, KLK3,
KRT23, LAMB4, LAMP5, LHX2, LMAN1L, LMNTD1, LPAR5, LRRC10B, LRRC74A, LYRM2, MARCOL, MBOAT4, MC5R, MEX3A, MILR1, MOBP, MSANTD1, MUSK, MYF6, MYO19, MYOM3, NAA11, NANOS2, NDUFB6, NELL1,
NKX2-2, NLRP14, NOBOX, NPPB, NUP153, OR10A4, OR2A14, OR52A1, OR56B1, OR5B21, OR8H1, ORM2, OSTN, PAIP1, PARP10, PAX8, PCDHB10, PEAR1, PFN4, PHB1, PKN1, PLA1A, PRMT2IP, PRSS55, PSMD14,
PTK6, RBM18, RFTN1, RFX6, RGL4, RGPD4, RGS8, RSAD2, RWDD2B, S100Z, SAMD9, SBSN, SELL, SELPLG, SEMA3G, SERPINB5, SFT2D1, SGCA, SH2D6, SHANK3, SHOX, SIX5, SLC16A8, SLC22A11, SLC22A7,
SLC2A2, SLC2A7, SLC36A1, SLC5A7, SLC5A9, SLC6A7, SMTNL1, SPAAR, SPACA1, SPATA25, SPINK14, SPINT1, ST6GALNAC2, STRA8, STRC, SZRD1, TBC1D17, TBX3, TBX6, TEX36, TIGD3, TMEM126A, TMEM156, TMEM235, TPSB2,
TRIM50, TRMU, TUBB8, TXNL4A, UNC45B, UPK1A, UTS2, VWA5B2, WDR87, WFDC1, WNT11, WNT9B, ZAN, ZC3H11B, ZC3H11D, ZIC4, ZNF441, ZNF878, ZXDC

Silenced gene: FOXB1
